Gene list: Esmolol
Species: Homo sapiens
Database: Enrichr library Proteomics Drug Atlas 2023
Set type: proteins whose abundance changes after treatment with a compound
Resource: https://www.nature.com/articles/s41587-022-01539-0

Up-regulated or higher (146):
AGRN ANKRD26 ARL14EPL ATG3 ATP13A2 ATP6V0D1 ATXN7L3B B2M BAG4 BCAS2 BMP4 CALM2 CAPNS1 CAPZB CCDC117 CD320 CD81 CDIPT CENPL CENPP CHCHD4 CLTA COL7A1 COPE COPS4
CRADD CSTF2 CTSV CUTA DCTN2 DNAAF2 E4F1 ECI1 EDEM2 EIF3K ELOC EPS15 F2R FAM117B FAM241B FBXL3 FGFRL1 FKBP1A GINS3 GNG5 HAUS4 HAUS7 HES1 HGH1 HPCAL4
INPP5A KCTD5 KLHL13 KLHL18 KLHL22 LGALS1 LGALSL LOXL2 LRP5 LRRC20 LYST MALSU1 MAPK7 MARK4 MDP1 MIEN1 MIF MTX2 MYC MYL3 MYL6 MYLK NAXE NDUFS8 NEDD8
NEIL1 NFKBIB NLRX1 NPHP3 NUP62 PAFAH1B2 PCMT1 PDE3B PEX19 PEX5 PGLS PIH1D1 PLD1 POLR2I PPIH PPP2R3A PSMB9 PSMG4 PUDP PXDN PXMP2 QTGAL RABEP1 RAD23B RGN
RNASEH2C RPE RPL37 RPLP1 RPLP2 RPS25 RYK S100A6 SATB2 SDC4 SET SGK3 SGTA SLC6A9 SMIM12 SPC24 STARD13 SYAP1 SYDE1 TATDN2 TBC1D13 TBC1D32 TBCK TEPSIN TET3
TIMM10B TRAF3IP2 TRAPPC2 TRAPPC3 TRMT112 TTC19 UBAP1 UBE2A UBE2W UCHL3 WHAMM WNK2 YAP1 YBX3 YOD1 ZBTB47 ZNF407 ZNF584 ZNF587 ZNF92 ZSCAN21

Down-regulated or lower (144):
- IFIH1 (interferon induced with helicase C domain 1)
- RUSC1 (RUN and SH3 domain containing 1)
- MSX1 (msh homeobox 1)
- MTF1 (metal regulatory transcription factor 1)
- ACOT8 (acyl-CoA thioesterase 8)
- NDST1 (N-deacetylase and N-sulfotransferase 1)
- L1CAM (L1 cell adhesion molecule)
- CEP152 (centrosomal protein 152)
- CRY2 (cryptochrome circadian regulator 2)
- RNF185 (ring finger protein 185)
- CD46 (CD46 molecule)
- TMEM184A (transmembrane protein 184A)
- AHI1 (Abelson helper integration site 1)
- DCAF5 (DDB1 and CUL4 associated factor 5)
- NCKAP1L (NCK associated protein 1 like)
- HSPA12B (heat shock protein family A (Hsp70) member 12B)
- CD63 (CD63 molecule)
- PPIE (peptidylprolyl isomerase E)
- TPCN1 (two pore segment channel 1)
- PTGES (prostaglandin E synthase)
- OTUD5 (OTU deubiquitinase 5)
- MTHFD2L (methylenetetrahydrofolate dehydrogenase (NADP+ dependent) 2 like)
- TPM4 (tropomyosin 4)
- ZNF354A (zinc finger protein 354A)
- NUCKS1 (nuclear casein kinase and cyclin dependent kinase substrate 1)
- ZBTB38 (zinc finger and BTB domain containing 38)
- SUCO (SUN domain containing ossification factor)
- LMF2 (lipase maturation factor 2)
- TNFRSF10B (TNF receptor superfamily member 10b)
- DOLPP1 (dolichyldiphosphatase 1)
- TBC1D31 (TBC1 domain family member 31)
- ARHGAP42 (Rho GTPase activating protein 42)
- IL13RA1 (interleukin 13 receptor subunit alpha 1)
- COBL (cordon-bleu WH2 repeat protein)
- PLEKHA3 (pleckstrin homology domain containing A3)
- ARG2 (arginase 2)
- MUC16 (mucin 16, cell surface associated)
- CHST12 (carbohydrate sulfotransferase 12)
- KIRREL1 (kirre like nephrin family adhesion molecule 1)
- RAP1B (RAP1B, member of RAS oncogene family)
- MAX (MYC associated transcriptional regulator X)
- PHYH (phytanoyl-CoA 2-hydroxylase)
- GLDC (glycine decarboxylase)
- ACTN4 (actinin alpha 4)
- MANEAL (mannosidase endo-alpha like)
- ICAM5 (intercellular adhesion molecule 5)
- CRIP1 (cysteine rich protein 1)
- TBC1D8 (TBC1 domain family member 8)
- IGFN1 (immunoglobulin like and fibronectin type III domain containing 1)
- LAMP2 (lysosome associated membrane protein 2)
- CD2BP2 (CD2 cytoplasmic tail binding protein 2)
- ATN1 (atrophin 1)
- SDCCAG8 (SHH signaling and ciliogenesis regulator SDCCAG8)
- USP43 (ubiquitin specific peptidase 43)
- APOE (apolipoprotein E)
- OTUB2 (OTU deubiquitinase, ubiquitin aldehyde binding 2)
- CPE (carboxypeptidase E)
- RNF6 (ring finger protein 6)
- RBM42 (RNA binding motif protein 42)
- ARSB (arylsulfatase B)
- GNPTG (N-acetylglucosamine-1-phosphate transferase subunit gamma)
- HMOX1 (heme oxygenase 1)
- CFAP410 (cilia and flagella associated protein 410)
- HOXA10 (homeobox A10)
- ELF4 (E74 like ETS transcription factor 4)
- SPRED2 (sprouty related EVH1 domain containing 2)
- GSTO2 (glutathione S-transferase omega 2)
- SLC39A8 (solute carrier family 39 member 8)
- GRAMD1A (GRAM domain containing 1A)
- TGIF1 (TGFB induced factor homeobox 1)
- SNAPC3 (small nuclear RNA activating complex polypeptide 3)
- GPAT2 (glycerol-3-phosphate acyltransferase 2, mitochondrial)
- PLXNB1 (plexin B1)
- SDHAF4 (succinate dehydrogenase complex assembly factor 4)
- CHCHD6 (coiled-coil-helix-coiled-coil-helix domain containing 6)
- NUMBL (NUMB like endocytic adaptor protein)
- THEMIS2 (thymocyte selection associated family member 2)
- CRIM1 (cysteine rich transmembrane BMP regulator 1)
- SHANK2 (SH3 and multiple ankyrin repeat domains 2)
- UBIAD1 (UbiA prenyltransferase domain containing 1)
- MANEA (mannosidase endo-alpha)
- SLC45A1 (solute carrier family 45 member 1)
- CLDN3 (claudin 3)
- CAPN15 (calpain 15)
- BLOC1S4 (biogenesis of lysosomal organelles complex 1 subunit 4)
- USF2 (upstream transcription factor 2, c-fos interacting)
- PCDH1 (protocadherin 1)
- PACSIN1 (protein kinase C and casein kinase substrate in neurons 1)
- DENND4A (DENN domain containing 4A)
- TCOF1 (treacle ribosome biogenesis factor 1)
- COMMD6 (COMM domain containing 6)
- TRIM62 (tripartite motif containing 62)
- DES (desmin)
- NEBL (nebulette)
- ZNF689 (zinc finger protein 689)
- VASN (vasorin)
- TAF1D (TATA-box binding protein associated factor, RNA polymerase I subunit D)
- SLC5A6 (solute carrier family 5 member 6)
- GPR180 (G protein-coupled receptor 180)
- HMGN4 (high mobility group nucleosomal binding domain 4)
- ABCD1 (ATP binding cassette subfamily D member 1)
- NEK4 (NIMA related kinase 4)
- MED4 (mediator complex subunit 4)
- CTU1 (cytosolic thiouridylase subunit 1)
- HBS1L (HBS1 like translational GTPase)
- ATP5PF (ATP synthase peripheral stalk subunit F6)
- NDEL1 (nudE neurodevelopment protein 1 like 1)
- IFIT3 (interferon induced protein with tetratricopeptide repeats 3)
- ERVK3-1 (endogenous retrovirus group K3 member 1)
- DLG1 (discs large MAGUK scaffold protein 1)
- HAL (histidine ammonia-lyase)
- CTBS (chitobiase)
- RPS29 (ribosomal protein S29)
- MFGE8 (milk fat globule EGF and factor V/VIII domain containing)
- RCOR2 (REST corepressor 2)
- TAOK2 (TAO kinase 2)
- C2CD2L (C2CD2 like)
- SLC39A4 (solute carrier family 39 member 4)
- MKRN3 (makorin ring finger protein 3)
- RAB20 (RAB20, member RAS oncogene family)
- TNFRSF6B (TNF receptor superfamily member 6b)
- SLC25A33 (solute carrier family 25 member 33)
- TMED4 (transmembrane p24 trafficking protein 4)
- ST3GAL4 (ST3 beta-galactoside alpha-2,3-sialyltransferase 4)
- PCGF5 (polycomb group ring finger 5)
- REL (REL proto-oncogene, NF-kB subunit)
- RUFY2 (RUN and FYVE domain containing 2)
- OASL (2'-5'-oligoadenylate synthetase like)
- KMT2B (lysine methyltransferase 2B)
- SASH1 (SAM and SH3 domain containing 1)
- PHLDA3 (pleckstrin homology like domain family A member 3)
- RIC1 (RIC1 partner of RAB6A GEF complex)
- ZNF749 (zinc finger protein 749)
- KCTD1 (potassium channel tetramerization domain containing 1)
- CCDC57 (coiled-coil domain containing 57)
- SLC12A4 (solute carrier family 12 member 4)
- CDKN1A (cyclin dependent kinase inhibitor 1A)
- ELL3 (elongation factor for RNA polymerase II 3)
- ZNF814 (zinc finger protein 814)
- DNLZ (DNL-type zinc finger)
- POLR2L (RNA polymerase II, I and III subunit L)
- ZNF557 (zinc finger protein 557)
- ZNF451 (zinc finger protein 451)
- POMT1 (protein O-mannosyltransferase 1)
